Gene list: GSE226249 0 V 7 PIRFENIDONE HUMAN
Species: Homo sapiens
Database: Enrichr library RummaGEO DrugPerturbations 2025
Study: GSE226249
Set type: genes differentially expressed after treatment with a drug or compound
Resource: https://rummageo.com/

Up-regulated or higher (1728):
PKM POLR3A SRPK1 PGM3 APOLD1 MRPL37 PRPF3 SLC25A20 SMC4 VOPP1 NAPG PLCB1 PTTG1 ZFY CDK2 SENP3 PLCB4 AP1S1 KIF20B BLM FICD CREB3L2 ABHD12 ATP5F1B CKAP5
DOCK5 RARS1 FAM167A TXNDC5 CPAP PRC1 HSPA5 HM13 XRCC4 EXOSC6 SMAD7 CAV2 PPP2R1B CANX DARS2 SRSF1 UTP20 POGLUT3 DSCC1 FAF2 ATP1B3 GEMIN5 ARF3 THRAP3 HNRNPA2B1
UBQLN1 U2SURP MRPL39 MDH1 GNL3 BRI3BP CCT4 TSLIG3A VTA1 MSH6 PSMC1 THADA HBS1L HSPA13 FZD6 GLRX3 PSMG1 CMSS1 PPP1R14B PCLAF DDX46 RAB23 FUS NEIL3 CHD1
NCS1 NEFM ATP5IF1 ZWILCH SUV39H2 ELOA SLC20A1 GOLIM4 HNRNPAB SLC6A17 PDCD11 RCC1 CALM3 MRPL18 GAS2L3 VMA21 ASF1B KIF24 E2F7 CCDC88A FKBP14 FAM216A TUBA1C MLF2 VEGFC
HAUS3 TOE1 ARPC5 POC1A NTM CCT3 GCNT1 UBE2G2 BLZF1 HSD11B1 ZGRF1 MCM8 EPHA4 PARK7 TTL NLGN4X SMAGP HSPA4 SUZ12 TPI1 LMO7 PHF19 SLC35B1 ATPSCKMT AURKB
CNOT9 RPN1 ACTG1 PIGU KPNA4 EMC1 FARSB HASPIN IQGAP3 BTN2A1 MTCH1 TENM3 PWP1 SLC25A30 MGST1 STARD7 CFL2 PAICS HIF1A AHR CHAF1B IL33 POLA2 YME1L1 UHMK1
PLAA SPRY2 E2F1 ZW10 CYRIB POLR1G NDC80 DSPP NUDT15 CDCP1 LRRFIP1 ATL2 XRCC2 PSMB7 RASSF1 TMEM106C LAMA1 HRNR MAP2K1 ASCC3 B3GNT2 NLGN4Y BAZ1B LMAN1 ADAMTS4
THOP1 CD44 SULF1 DCTPP1 MAP3K9 FOSL1 DDX3Y ENOPH1 MCM6 COL8A1 ZNF100 MMP1 GPAT4 CDC6 GHITM XTBD1 CENPM CIAPIN1 MMP12 LIN54 KIF4A EIF1AX NEDD8 ENAH ACADVL
SNAPC1 IQGAP1 PALS1 SCML1 IPO5 DUSP12 UQCRFS1 INSYN2B PKN2 ELOC NUS1 TOMM6 TAF13 PTRH2 TTC4 STIP1 EVA1A KNL1 NCAPG SPDL1 APOBEC3B CORO1C C1GALT1C1 GUF1 DNM1L
SMIM12 SLC35E1 TNFRSF10D ARHGEF26 S100A11 RRP1B CDCA5 SRRT FLNB SLC25A2 ABCE1 SNRPB EIF2B3 CEMIP2 SPAG5 MANF NOMO2 SNRPD2 AURKA MYL6 FGF5 ACTC1 ACTR1A SYTL3 MDH2
HMGN2 SUV39H1 RAB3B WFDC1 RAP1GDS1 RNF26 NUF2 GFM1 RRP36 DLAT EXOSC2 MRM2 YRDC LSM4 TIPIN UBE3C MARCHF4 NDUFS1 RMI1 KIF18B IDH3A SYNCRIP IL11 NPTN KNSTRN
CHML ADCY7 TRA2A USB1 DDX23 PDPK1 CUL4A PDIA6 ARPC5L LYAR GXYLT1 MALL TMX2 USP15 RTCA ATIC BRIX1 NPC1 PPM1G TOR4A PACSIN2 PEG10 SF3B3 DIAPH3 HSPD1
MESD GRIK5 PGAM5 SDE2 CCDC152 BACE1 PSME4 SMAP2 MIGA1 PSMD11 VPS53 LIMK2 GPD2 UCP2 SNU13 NEK7 CLSPN PTGES3 BCLAF1 TARDBP SEC61G FUBP1 AUNIP TRAIP CDC20
CYCS PSMC2 APBB1IP CENPW MACIR ERCC6L TTF2 AGFG1 DCLRE1B LAMC1 LRR1 RPE PHAX RDH10 DBF4B CWF19L1 PGM2 EPRS1 RNGTT SH2D4A CCT7 TRIM59 COL11A1 SLC71A2 MRPS7
RPL39L TFG PDE12 PAPSS2 USP7 POLR1B SIGMAR1 CACYBP GMNN WDR47 LDHD AK2 WBP11 XPO5 BICD2 ARHGAP11A GABBR2 NAT10 BNIP3 WDR1 EXOC5 VPS72 ESPL1 RPA3 CCND2
IBTK INTS13 DCK POLR3K RHOA JPT2 ESCO2 CENPL P3H2 IGFN1 SACK1D SSX2IP WDR62 PLK1 UBA2 DKK1 RBM24 KLF5 DHX9 CDYL2 ZNF724 ID4 TMEM106A GPAM NSUN2
DYNLT1 CENPO FIGNL1 CLIC1 EPB41L3 METAP1 FTSJ1 PFDN2 BUB3 MT1X DDX39A TPX2 UBA6 TNPO3 TECTB EIF1AY ARSK PTP4A2 GOLT1A YBX1 B4GALT1 FKBP11 VARS1 PSMA5 LRIF1
G2E3 STAMBPL1 GINS2 HLTF UTP4 PPIH NTNG2 PLOD2 GEMIN6 NUP107 TUBB6 KIF1B RDX PROC AGPAT5 HID1 NCAPD2 SLC35F2 PLP2 ZNF804A CAMK1 SPC25 CCN2 MLXIPL LDLR
OR1Q1 SLC43A3 ZC3HC1 TTC27 COTL1 UMPS PSMC3IP CPT1A SSR3 RFC2 SACK1G ADAM19 LDHA TNPO1 PF4V1 NOP58 CTNNA1 HAPSTR1 AADAC RFWD3 WDHD1 LRRC59 AK8 PPIP5K2 PRPS2
SSR1 NDUFS5 FSTL3 CHSY1 CRK NOL11 MTBP CPSF2 PLOD3 NUDC CERS6 PPIF ASAH2B CUL4B DNAJC9 PARP1 TEX10 ERRFI1 LRRC8D ITGA1 ADAM12 HNRNPA1L3 MYCBP ATXN10 EIF4E
GNB4 ATAD5 GPATCH4 RTCB PDE10A MELK CCSAP DHDDS SDHB NUP43 TRIP13 CDC25C RACGAP1 CENPI GALNT6 MYPN ENO2 SRP68 NIP7 SRRM1 SRSF3 BMS1 UBE2K OXSR1 PM20D1
PCSK7 RRP7A NEK2 TIMM10 TXNRD1 CHUK PTP4A1 TOPBP1 ABCF2 MAP1B DIAPH1 TRIM6-TRIM34 HAT1 PTPRJ CDC25A LDHB PFAS NRIP3 HMGB3 USP13 CRLF1 FAM107B SLTM HSPA8 TTK
WSB2 HNRNPL BCAR3 GNPNAT1 DHFR MCMBP RAI14 TICRR MCM4 VRK2 BORA ARSJ STPG1 NT5DC2 MRPL17 CDCA7 CEP170 BCL2L12 FMN2 SCFD2 TPM1 GTPBP4 GGH DNER NOP56
GYS1 RB1 CKLF TPM3 PABIR2 GRWD1 UCHL5 KRT7 TGOLN2 ICMT SERTAD2 CCDC47 DAD1 POLR1A EPHB1 IKBIP SSBP1 BRCA1 ATP13A3 MMS22L NUP205 TPM4 ADPGK GNAI3 SYTL5
EZR CSNK2B CCP110 WDR54 SUSD5 MSTO1 MAGT1 LAMA4 MTFR2 VRK1 PAWR PRIM1 KPNA3 ARHGEF28 MRPL24 VCAN EIF4G1 FGF13 COA4 TRAPPC4 KNTC1 PTPRN GFM2 TBX18 DDX11
AIMP2 KLF10 NUP160 KIRREL3 PPP1R12A WDR77 MYBL2 CRIM1 GAPVD1 FST NUP93 FJX1 CEP135 CYB5R1 C3orf52 SERPINA2 BRCA2 MAD2L1 GNL3L GJD3 MRPL15 TROAP MTMR6 YWHAH EIF3B
GRSF1 ITGBL1 EXOSC8 LYPD1 PSMA7 RAD54L HMGB2 TMEM132B FABP5 POLH HACD1 MBNL2 ARPC2 RGMB CD59 GBE1 ORC6 UFD1 PDHA1 WAPL SALL1 TIMM50 CCNJ CCNH CDH6
ID1 STK26 HEATR3 RECQL CCDC34 CENPU HPRT1 THOC3 HMGB1 ANAPC1 EFTUD2 TOR1A ZPR1 UBE2S NCBP1 PPP5C DTYMK HAX1 ATAD2 CCNB2 EXOSC9 RPS26 SRP72 TM7SF3 TXNDC17
ELL2 SPHK1 CTPS1 LRP8 MSN NOM1 SH3BP4 GFUS TARS1 COASY DDAH1 CHI3L1 PRIM2 ENDOD1 UBE2N TDP1 PDIA4 KIF18A NIPA1 RBM12 SPRYD7 TRMT6 TOMM70 GRPEL1 NUP155
AOX1 ACTR2 SFPQ UBE2M NRDC L3MBTL2 CEP89 RNF145 CEP78 TRA2B KPNB1 CALM1 NCEH1 CDKN2C ANKRD44 DNAJC5 CAPZA1 COX17 ENTPD5 KCNQ5 LMNB2 HELLS ADIPOR1 PTBP3 CKAP2L
LIN9 PNO1 GDI1 UBA5 DESI2 POLE3 ALG8 EPG5 RCOR1 PRPS1L1 XPO4 SASS6 CDC27 FKBP5 SURF4 B4GALT5 RMDN3 STAC SGTB ARPC4-TTLL3 KIFC1 AXL DPH3 DTL EIF3I
EXO1 SLC16A1 NME1 RASGRF2 KHDRBS1 PVR BBS7 TEX30 ARHGAP19 ANXA2 ILF2 AP1S3 NUP35 HNRNPH3 KLF6 GPN3 HYOU1 POFUT1 MRPL12 BRIP1 FIRRM FOXM1 LNPK PSMD7 TSPAN13
MRPS23 PSMC3 DDX18 C18orf54 NRAS PSMC5 PPP2CB EBNA1BP2 GREM1 TUBB4B PA2G4 XRCC6 CPXM2 CLMP CLCN4 SLBP SERPINB2 CSMD2 SERPINE2 NASP SNRPF CRLF3 CKS1B SLC35B4 DEK
CENPA LOX ERLIN1 SEMA3A SMAD6 CCT8 POLD3 PSMA1 RAD51AP1 AKIRIN1 UGCG NUSAP1 STC1 SCML2 TOR1AIP2 AHCTF1 PCDH10 SEMA3C PSMB2 UBR1 GLOD4 IMP4 ROCK1 IPPK UHRF1
TIMM23 CD2AP DEPDC1 PUM3 BCCIP THUMPD3 DNMT1 CCND1 VDAC2 BIRC5 MZT1 GTF3C6 FANCM BUB1 PLEKHB2 ABCB10 DEPDC1B CEP85 TAF15 FAM20B CCDC138 ARRDC4 LSG1 HOOK2 CTNNAL1
SEMA7A RRS1 VPS25 PGK1 GNL2 EIF4A1 B4GALT4 TMTC3 ELOVL1 POLD2 ITSN1 ALCAM ATP5MC3 DBF4 MEAK7 XRCC3 GALE LCLAT1 RAB8A ARMC8 OTUD6B DLGAP5 ANLN BUB1B STBD1
POLK PRDX3 JADE1 TPMT RPF2 ETF1 SLC4A4 DUSP14 EIF3A ADIRF CS ATP6V1E1 FAF1 CDH2 CNPY2 TUBGCP5 C2orf69 ALYREF HSPE1 CENPN ADRB2 NUP50 CAPRIN1 USP14 CHEK1
NOP14 NOC3L ETS1 TMEM208 ASPM SNRNP25 MARCHF3 GALNT10 F3 NOMO1 LRP12 SLC25A17 TK1 ARPC1A HSP90B1 SERPINE1 SNAPC3 BARD1 SSTR1 ORMDL2 SNRPA1 WDR4 YWHAE TMED2 MKI67
INHBA PSG4 SLC35G2 PSMD1 GLIPR1 BEX2 KCNJ8 ENTPD7 SLC4A8 OSBPL11 FBXO45 ANP32E ITGA4 RRM1 CDCA3 PSMD8 ABCD3 SBNO1 HAUS8 MLEC PDIA3 MRPL51 RPS6KA6 EML4 KIF15
NCAPD3 RAPH1 ATP6V0B EIF3J SMARCC1 U2AF1 SKA2 PIGW MAPK1 TUBG1 HSPA9 C12orf75 LACTB SRPRB DOCK7 EIF4A3 SETD3 CDCA7L FGL2 PSRC1 FANCI SHCBP1 GEN1 CLTC RBMX
CYP2S1 ARL4A POTEF SKA1 NOP9 TMEM209 KCTD9 KRT81 C5orf34 CKAP2 PAFAH1B1 NUP188 CLEC14A MRPL21 RSU1 PSMA6 PDSS1 KIF20A PAFAH2 CDK12 CCNA2 UAP1 EIF5AL1 ACTR3 AGO2
G3BP1 TUBGCP3 MTPN TIMM17A SRP54 STT3B TEAD1 ATOSB ALG9 ATRIP SPRY4 SKIL CHAC2 CMPK1 BANF1 IPO7 EIF5A2 PTPN1 SERBP1 TMX3 MED14 POLE2 JMJD6 RPL7L1 SELENOW
NXT1 LAMA2 UXS1 CDK5RAP2 FANCA PRDX1 DFFA EMC7 IGFBP4 GSPT1 E2F3 TFB1M UBAP2 PFN1 PITRM1 CDR2 HNRNPH1 CLOCK TIMP1 R3HDM1 SPRYD3 NSF NCAPG2 CHST3 KPNA2
WWC1 ZFAND2A ZWINT CEP97 H2AZ1 PRDX4 DCAF13 OXCT1 CSE1L TRAP1 AAK1 CBL HAUS2 ZNF90 TRABD2A NMNAT2 CNN1 ANXA1 GMPPB CDKN2D STIL PDAP1 HEATR1 SRSF2 SRSF7
CCDC150 RAB33B KIAA1549L NOC2L ACTA2 NOP2 VDAC3 TRMU TSR1 MRI1 CENPP ENC1 TENT5A DCBLD2 XRCC5 CDC7 ETV5 SH3RF1 CLN6 TBC1D1 SAP130 CCDC18 KCMF1 PLAUR PBK
WDR76 ITGA2 FANCB CALU MAPRE1 TOMM34 PGAM4 ADAMTS1 PLK4 CAPZB SELENOT COL4A1 SYNGAP1 WWC2 ERLIN2 SMIM3 RANBP6 RFC5 SLC31A1 COMP UGGT1 HAUS6 LARS1 EXOSC10 ARK2N
ANKLE2 GINS4 PIMREG LAMC2 STK39 BIRC2 ADAMTS6 WDR43 NEGR1 MCM7 CCT2 UBE2L3 NOL10 CHD7 RBL1 CHD1L SLC25A24 EEF2KMT NT5E SLC25A15 PTMA OGFOD1 RFLNB WNT5B SRPRA
ATF6 CCT6A IMPA1 PTPN11 PCDHB11 MAK16 CUL2 PHLDB2 COPS3 SKA3 RHNO1 MFN2 PRR5L C9orf40 DONSON ACTN4 PSMB3 PSMD2 ARHGAP18 ABL2 SHC4 SMC1A NOP16 P4HA1 CLINT1
TMEM237 UQCRC2 ID3 SLC25A21 ATP5PB SLC25A13 UACA ANP32B UHRF2 PKMYT1 PGM2L1 FRYL EIF4G3 LMNB1 CDCA4 CAP1 ZNF714 POLR3G PRPF38B ATP6V1D NUP62 MTHFD1 TUBB SFRP1 COPA
SEH1L VDAC1 GFPT1 LRIG1 DNMBP PARP2 H2AZ2 CD274 DYRK3 NAA15 MT2A NPR2 COPS8 TOMM40 ESYT1 DHX15 TGFA KARS1 E2F8 DDX56 ZNF367 SEC23B XPO1 DDIT4L ENO1
FKBP1A INCENP FBXO5 RAI1 LRRC8C PRR11 TUBA1B NLN TRIM58 RNF4 CKAP4 SHLD2 ITPRID2 HNRNPK ABHD2 VBP1 DIO2 MCM5 SRFBP1 ARPP19 HIGD1A NUDCD1 CNTROB BTG3 CALM2
BZW1 PNMA8A PCMT1 PRKAA1 RASSF8 LMO4 RAB5IF MIMS1 RCAN1 CREB3L4 SRMS TGFBI TMEM255B CENPH SKIC8 SNAI1 PI4K2B HSP90AA1 MLLT11 TYMS H3-7 CDCA8 DDIAS CKS2 PSME3
IPO9 TPD52 TFRC PHLPP2 GRB2 CDC45 CCND3 NUP98 KATNAL1 MICA HNRNPA1 TPGS2 RFC4 FNDC3A TIMP3 KIF23 SLC17A9 MCM10 EDIL3 ACTN1 NECTIN3 PDHX FASTKD2 IGFBP3 ARF4
TP53RK NARS1 TTC13 NAV3 ATL3 ITGA6 ACKR4 MTCH2 NUP153 AK1 NCAPH P4HA3 C1GALT1 MORF4L2 GNB1 RTKN2 COPB1 SSRP1 EDN1 CDK15 MASTL AUP1 STEAP1B MYBL1 LOXL3
AP3B1 NUP85 TMEM200A TCP1 MRPL35 ITGB1 GATA2 UBE2C ECT2 KIF11 NOLC1 NIF3L1 VASP ODF2 VKORC1L1 MLH1 PSMD13 GREM2 RCC2 NTMT1 SOCS2 USP9Y FOCAD NKX3-1 ERI2
RANBP1 CMC2 MYL12A POLR1E YWHAG SLC16A2 CCNE2 ABCF1 TACC3 ATP1A4 ARCN1 PDCD1LG2 IPO4 HNRNPA3 PFKP RNASEH2A MED12 PDLIM5 MAPK1IP1L RUVBL1 ABHD10 EMG1 REXO5 SUPT16H ELAC2
DROSHA MCM3 PRPF4 KIFBP HACD2 SGO2 ZNF681 BDNF MCAM MFSD1 TIMM8A H2AX REEP4 P4HB MRPL3 SLC29A1 SLC38A5 ID2 SMG7 PPIL1 RRM2 ADAT1 PPP2CA RFC3 GTF2H3
MSH2 RPN2 PRKAR2A HNRNPM SELENOS ERGIC1 IMMT COX20 CXCL5 CEP152 CDK2AP1 MMP3 VPS37A IL7R PPP2R2A RTTN PNN SLC25A4 MPDU1 FANCD2 WDR41 SEC23A ARF6 RAD51 AP2M1
PPT1 CENPE PRELID1 ARHGAP29 CALR CDK1 DKC1 ATP5MC1 CENPQ CIP2A CCDC86 ELAVL1 ITPRIP HARS1 TFDP1 DOCK2 ZFP91 PITHD1 PIP5K1A MYDGF SAMD11 USP32 CCDC144A MRPL36 NUTF2
ARL6IP1 NUFIP2 ZNF207 SCG2 KDM5D SPIN4 RAD18 PHB1 SGO1 GNPDA1 FAM111B DNA2 BCAP31 SPC24 PRADC1 ANAPC7 ATP1B1 MPHOSPH9 TAC4 BAG2 GK DCUN1D5 ZNF473 RPS4Y1 CEP41
NDUFB3 TOR1B MRPL42 SMURF2 HNRNPD PTGS1 C4orf46 PLIN4 TDG OTULINL ERLN PYDC1 ADSL ANAPC15 TUBB3 KDELR2 NREP WDR5 SMARCA4 TMPO PSMD12 ZNF587B CBX5 KIF5B C1QBP
TSFM TPM2 GINS1 IFI27L1 CCNF MGME1 KIF14 RPGRIP1L NETO2 AHSA1 FEN1 LPXN COQ2 ORC5 FAM111A WDR75 CTCF CDCA2 RBBP8 NR2C2AP SNRPC PAFAH1B2 TCF19 PTPDC1 EIF2S1
ERI1 APLN HYI PCNA GPX7 LAP3 APOOL CCT5 PPIB PGM1 CSNK2A2 NEDD1 MCFD2 NRP1 TM4SF1 OGFRL1 AP2S1 ANXA5 HSP90AB1 UTY PUS7 CDKN3 MYEF2 ITGA5 HNRNPR
PSMB5 SFXN1 DDX47 AK4 UBR7 PPP3CA ITGB3BP RPAP3 MT1E SLC25A5 PRMT5 HS3ST3A1 NUP58 GTF3A FKBP4 THSD1 DYNLL1 JPT1 NAP1L4 CBFB CENPF HMMR LARP1 USP1 IL13RA2
EEF1AKMT2 TANGO6 LARP4B BDKRB1 UBE2T PARPBP CEP55 EAF1 CDC37 HERC4 GABPB1 MRPL41 PDCL3 LIMA1 CHAF1A NAA25 FN3KRP DOCK10 TOP2A AGPS CHGA TUBB2A KDELR3 TMEM154 NUP88
ZDHHC5 RAD54B TCERG1 WRAP53 POLA1 MPC2 HMGXB3 RRN3 BPNT2 NEMP1 DOP1B VCP TSC22D2 DNAJB11 MTAP CRACR2A SAE1 TIMELESS PITPNC1 MBNL1 HAS2 SUCO ULBP2 CHSY3 PSMD14
CEP128 RGS4 NAT8 GART BAG3 EIF3C GTSE1 WDR3 EME1 CCNB1 MIS18A GPRC5A PRPSAP2 RNF182 HJURP NEU3 RAD21 TMEM87A RMI2 CLASP2 FUCA2 SERPINB8 LRIG3 XYLT1 GPAT2
SRXN1 PCSK1 ANKRD52 PICALM CXCL8 PPIA STT3A PPME1 TRNP1 PSMA3 RRP15 IPO11 RAN POLR2D NIPAL3 COX7A2 TFPI2 MRTO4 KCTD10 GSTCD MYO19 GMFB NDC1 PAQR5 OSBPL6
ANO4 GAPDH HPS5 FANCG EZH2 CNOT1 QSOX2 CSGALNACT2 DHX16 RAP1B CENPK TIMM21 POLE HDIP1 DSN1 KIF2C KIF22 CCDC15 BMAL2 CASP2 NSD2 MMP16 EEF1E1 HUS1 TNFRSF12A
GRAMD2B PNPT1 PPY

Down-regulated or lower (942):
ZFTA, GIGYF1, OPN3, TTLL11, PCSK5, USF3, TNFSF15, NUMA1, RPL3, MARCHF8, YPEL2, NAALADL2, GDPD5, FOSL2, RILPL1, TSHZ1, HBP1, PKIG, SSPN, TMEM176B, PDCD4, WDR13, ARHGAP28, ADAMTS14, VPS9D1,
EDA2R, PLPP6, CIRBP, EVC, NCKAP5, WBP2, STOX2, ZNF558, TBC1D3D, JUND, COL6A2, ARHGEF2, PDZRN3, STK4, TP53, ARMCX3, MAP2K5, NTN1, PAPPA, KIZ, FOXO4, TGFBR3, CCDC3, GLUL, TBCK,
GFRA1, SUN1, DTX4, SLC7A14, PCNX2, DDX60, BAHCC1, CTTNBP2, ABCB4, FAM117B, VPS39, PDLIM3, RPS4X, CLCN6, IFT27, TFDP2, TNIP1, FDFT1, DNAH1, HS1BP3, PLN, LZTS2, BIN1, SNAI2, HEXA,
RGS11, TCF7L2, SHFL, MAML3, C1S, SLC7A7, PLA2G6, WDR19, TSPAN9, SSBP2, FLCN, LRRK2, STAT6, C1QTNF6, LOXL4, PDGFD, OSBPL1A, EGR1, NEDD4L, CHRNB3, ZNF521, COL3A1, KLHL5, VAT1L, PRNP,
FRMD4A, PNRC1, APOBEC3C, CYP3A7-CYP3A51P, DDIT3, SECTM1, ZNF362, FOXF2, F2R, CIBAR1, ULK1, GRK5, MMAB, TBC1D22B, USP44, GTF2IRD2B, DOCK6, UST, TSC22D1, IL6R, FGF10, CLIP4, ANG, MFAP4, ADAMTS8,
GASK1B, SLC35E2B, TM7SF2, ITGB8, MINDY1, TP53I11, TOP1MT, DENND2D, MYLK, OPTN, LRIG1, MEF2A, DPP4, CBLN3, ITIH5, ZEB2, TMEM8B, MDK, CCN3, COL15A1, GPR132, SELENOP, RSPO2, OLFML2A, RIPOR3,
TPCN1, GLDN, PRG2, SMAD1, NLRP4, ITM2C, ATG2B, MAN1C1, KLF4, CYP27A1, SC5D, TMEM98, ARHGEF3, ARSD, C4A, COL18A1, DOCK11, CDC42EP2, ABCA10, VWA5A, GJA3, FXYD1, MANSC1, ORAI3, BNIP3L,
CCL11, SLC25A23, CYBRD1, WBP1, PTX3, MGARP, TSHZ3, C10orf105, CCDC102B, LAMB1, SIPA1L2, ZKSCAN1, DAB2IP, NXPH3, CDS2, IL6ST, FTH1, BTBD8, IL1R1, SULF2, CBX7, CTDSP2, TOX, ITGA8, SQOR,
KLF12, OGT, SNRNP70, NID1, CD83, SMIM14, NEK6, GPR161, TACC2, RTL5, COA5, UNC93B1, PLCD4, ING4, LONRF1, SIK3, IRF2, MIMS2, PHGDH, ZNF385A, THNSL2, CD302, RFTN2, TRIM13, ZNF740,
SGCE, DDAH2, MCC, TENM4, XPC, RBPMS, ARHGAP6, ADGRD1, KAT6B, SPRY1, RPL10A, PARP9, MOXD1, RNF112, FER1L6, RORA, GDF15, GPR162, ANKRD10, APP, SEMA3D, MEX3B, PHF21A, AQP3, TCP11L2,
CRTAC1, RARRES2, NCAM2, NOP53, DNAJB2, ACACA, PODN, ADGRA2, SLC9A9, NTPCR, HSD11B2, AMT, RASSF4, EEF2, MAMLD1, ELOVL2, DES, NAGPA, CALHM2, FAXDC2, DNAJC4, MAP3K12, NRCAM, NPC1L1, TMEM119,
HDAC5, ENDOV, GPR153, TAMALIN, ZNF367, FBLN1, DEPP1, RNF130, BEX4, COL13A1, LRP3, PEDS1, TKT, RNF150, CLDN11, DRAM1, VCAM1, ABTB1, SERPING1, PPP1R3B, VSTM4, SREBF2, IFITM3, JCAD, ARHGEF25,
DCAF8, TNS2, DEMA1, PARP14, TBXAS1, ALPL, NPC2, ERAP2, XAF1, MARF1, HLA-E, KIAA1614, CDKN2B, SELENBP1, ADAM33, S1PR3, RASL12, SETBP1, RBL2, CHD6, NCOA1, COL14A1, SHC3, CREBRF, PCBP3,
BMP4, PLAT, TRANK1, MTHFR, PLCD1, SLC2A12, TBC1D5, HMGCR, GAL3ST4, TNFAIP8, CYGB, BTBD2, LCNL1, TPST1, WASHC2C, SLC51B, EBF4, ZNF853, MAST4, S100A10, CCNY, SMIM19, MAF, LMBR1, PIDD1,
RASSF2, MNT, RGL2, EGR2, SLC6A6, PDGFRA, FZD1, PINK1, CCDC92, CUX1, CHRDL1, LDAF1, TBC1D2B, VAMP4, RAB5B, BCL6, PNPLA4, GBP2, GRIA1, MYH11, ACBD6, LMCD1, SEPTIN6, RCAN2, RNF157,
TCF21, MYO1B, TRAF1, GPX4, GRIK4, GSTM5, DOCK1, MTMR3, HLX, ZFP36L1, SLC25A27, LITAF, CCNG2, STARD4, ZNF251, CBFA2T2, MEIS3, ECM2, ABHD4, ALDH2, UBA7, TMEM35A, SYNPO2, PCDHGB1, EIF3L,
TSPOAP1, DNPEP, PGM5, SHISAL1, PXMP2, DENND11, DDX17, EDNRA, TEK, PRRT2, RPS6KA3, AOC3, CCPG1, APOL6, KLHL24, APOE, LONP1, MCRIP1, SGK1, SCPEP1, SNED1, ZFYVE21, PARD3B, EFCC1, IGSF10,
GAA, FYRD1, HSD17B7, SPATA18, MOB3C, GDF5, BEND6, GUCY1B1, ACSL3, TTC28, NBPF3, JUP, EPB41, GYPC, TRIM22, PDGFRB, ZCCHC24, GABBR1, SEC31B, ADH1A, FIBIN, LIMD2, ACSF2, RBM43, MGP,
VPS26C, DNM1, LUM, ALPK2, LPAR1, ST8SIA1, NTN4, DTX3L, JAG2, NKD2, EIF4E3, AHRR, STOM, PLSCR1, LDB2, SLC35H1, FMNL3, EGR3, PRKG1, INPP5B, LRRC2, NPEPPS, PRR5, EFHC1, IL15RA,
HPS1, CFB, RRAGB, LRIG3, PTN, ZHX2, GLI3, PTCH1, TSLP, ANKDD1A, MXD4, FOXE1, PGPEP1, ARHGAP20, ARHGEF6, SLC5A3, PLA2R1, AMPH, UBE2H, FCGRT, SYT7, DCN, FGD4, C2orf68, C11orf87,
HACD4, CFH, CCDC102A, ZSCAN30, DSE, PCMTD1, STAT3, JAM2, SOBP, SAMD12, CYB5D2, ZFYVE1, REV3L, PDE5A, KIF13A, OFD1, NPTX1, VSIR, FTL, HMGCS1, ACCS, SLC7A2, JARID2, RBFOX2, SFTPA2,
AK5, SLC25A6, CLDN1, PLSCR4, GNL1, CACNB3, TOR1AIP1, ADARB1, WIPI1, NUPR1, STC2, ZBTB38, MRNIP, EMILIN1, LURAP1L, SERPINA3, CASS4, PGAP1, APCDD1, BRD3, BMPER, LRRC17, LNX1, LTBP4, AASS,
RPL13A, EHD3, NRBP2, SNX30, C1R, SCD, MOV10L1, EIF4B, TNFRSF14, SATB1, SREBF1, KIT, MEIS1, KIAA0930, FAM110A, KHNYN, DPT, COLEC12, SPSB3, SCN7A, CYRIA, CPQ, DNAJC18, ZFP36L2, MICALL2,
SAT2, LRRC75B, COL5A3, NADSYN1, PTPRM, PLEKHH2, SASH1, JAZF1, PIGU, HGSNAT, MTCL1, CREBL2, PCDH18, DPYSL3, NHSL2, PCMTD2, ANXA4, TNFRSF11B, MSMO1, COL6A1, FBXO32, CD4, CDH13, GPR137B, ALDH6A1,
LGALS3, IFFO1, NXPE3, MTSS2, ATXN7L1, TARS3, SNX9, FBXL20, TNFRSF19, APOL3, TCEA2, ALDH3B1, FMO4, NFATC4, KIFC2, PELI2, RAB7B, CDON, GAS1, IP6K2, PTPN21, ARRB1, FAM13C, RPS6KA2, PLTP,
TNFAIP2, CYP4V2, TCEA3, KLHL36, HIP1R, BTG2, IRS2, SOD2, C1RL, BMERB1, RGCC, MAN1A1, NINL, ACOX2, DNM3, CCNL2, RHOBTB3, OLFML1, FAM171B, SEPSECS, TWSG1, CROT, VASH1, SGCD, FYN,
TRIM2, ST6GALNAC6, CASP12, ULK2, RERG, BTN3A3, SAP30L, LRRC27, SVEP1, PTGDS, IGDCC4, PRUNE2, UBXN1, SLFN5, PARP6, AKR1C2, NR1H3, FMOD, ABCA5, HMGCLL1, PLPP3, LPCAT3, NLRP1, CAMK2N1, TGFB2,
CYP51A1, FAM43A, ECHDC2, LRRK1, COL4A5, BMF, LDLR, PPL, MUSK, EIF3F, SESN1, DAAM2, EHBP1, PIK3IP1, LRRC32, NR2F1, NYNRIN, VGLL3, LZTFL1, SERPINF1, ZMAT3, PLEKHA4, CD9, BDKRB2, MFSD6,
SLC23A1, MYO1D, ADAMTS15, CCDC159, KCNIP3, TBX4, IL16, C14orf132, TGFBR1, SGSM2, RPL15, SLC8B1, SLC9D1, PTGER4, NBR1, ISCU, MMP2, DCAF5, MATCAP1, BNC2, ROM1, PCDHGB7, FABP3, CCDC80, BBS2,
PRX, SOD3, PABPC1, SPATA13, RHOBTB1, ZCCHC14, PLEKHO2, SLC12A6, CTSK, IQGAP2, SOX4, HAAO, CCN5, ARHGEF7, STON1, SMARCC2, PBXIP1, PGBD5, JAG1, SYNGR1, CCDC149, MAP3K7CL, PPM1L, UAP1L1, EEF1A1,
PDE4DIP, BACH2, FGF17, CLU, PIEZO2, DHX34, KDM6B, PRELP, FBXO31, C1QTNF7, GSN, SNX33, ADAMTS10, CREB5, ZNF517, RASSF3, FGFR4, PRSS12, ARID5B, CPZ, LPIN1, NATD1, PKNOX2, ZNF358, XPR1,
RAB3IL1, MLLT6, KREMEN1, DAAM1, PTPRA, SLC40A1, ACD, F2RL2, DENND2B, ST3GAL1, ABCC4, FGF9, CALCOCO1, ANKRA2, MAPRE2, SIAE, ZFP14, A2M, SQLE, DNALI1, PAQR8, MID1IP1, KLHL38, GSTM3, S1PR2,
ZNF667, MTMR11, GDF10, SMPDL3A, SFMBT2, CTSF, MID2, MIB2, ASAP3, DLL1, ABCC5, LRRN4CL, NPEPL1, BTN3A1, RNPEPL1, BOD1, OLFML3, THRB, GSDME, VWCE, THRA, ASS1, RHOJ, APBB3, PGGHG,
PRMT2, IDI1, GABARAP, CSDC2, SOAT2, STAT4, GSTT1, PPIC, ERMAP, AMPD3, EEPD1, FYCO1, TP53INP1, YPEL3, LMBRD1, ARAP1, IDH1, RHBDF1, PRICKLE1, CHKB, ERAP1, DENND2A, PDK2, DUSP22, PCDHGA7,
GSTM2, SQSTM1, PLXNC1, WFIKKN1, XG, TXNIP, DCST2, KANK2, PKDCC, ALDH1A3, LAPTM4A, SORL1, ARHGAP42, HCFC1R1, CXCL10, INSIG1, JMY, CDHR3, QPRT, NDRG4, TSC22D3, IL17RD, IRF2BPL, CACNG7, BCL2L11,
KCTD12, YPEL5, KIAA0513, PCDHGB2, SPATA20, PLEKHF1, ENOX1, RAPGEF3, ANKRD33B, AP3S2, PBX2, PXK, LYST, MAP3K1, ZNF395, DDB2, VAT1, KDM5B, TGFB3, RAB43, HPSE2, ABCA1, ELOF1, SMOX, CORO2B,
SLC2A10, ISOC1, PTK7, MTSS1, BHMT2, PPM1M, ZNF608, DDR2, PTCHD4, KCND2, GOLGB1, MXRA5, BOC, MTUS1, ZKSCAN8, MVD, ALS2CL, ZNF83, ZNF106, ACVR1, SEMA5A, PLXNA4, ZBTB44, BRINP3, SVIL,
IL31RA, ANGPTL2, ZNF532, PSME1, COL4A6, STAT2, GNPDA1, PCDHGC3, DENND4C, TTLL3, PPARA, GPR68, SEPTIN5, IFI16, MKNK2, TLR3, CD82
